# Genes Down-Regulated In Human Asymptomatic HD BA9 Vs HD Caudate GSE129473

Organism: Mus musculus
Source: Enrichr library HDSigDB Mouse 2021
Set type: gene signatures collected for Huntington's disease research
Resource: https://www.hdinhd.org/

Genes (622):
Abca1, Abhd1, Abi3bp, Acaa2, Acap1, Acp5, Acsbg1, Acsm5, Acta2, Actg2, Adam12, Adgrg3, Adgrv1, Adora2a, Adra2c, Agbl1, Agt, Ahcyl1, Aldh1l1, Aldh4a1, Alkal2, Alpk1, Ambn, Ankfn1, Ankrd34b,
Ano3, Ano6, Anp32e, Anxa5, Aoah, Apoc1, Apoc2l, Apoe, Apol6, Aqp1, Aqp5, Aqp9, Arhgap31, Arhgef19, Arhgef26, Arhgef5, Armc3, Arpp21, Asb4, Aspn, Atp10d, Atp11c, Atp2a3, Auts2, AW551984,
B3galt5, Bhmt2, Bin2, Bmp6, Bpi, Brs3, Bspry, Bst1, Btn2a2, C1qtnf3, C1qtnf9, C2, C3, C4b, C7, Cables1, Cachd1, Cacna1h, Cacng4, Calb1, Card6, Carhsp1, Cav1, Ccdc194, Ccdc80,
Ccdc88c, Ccn6, Cd109, Cd48, Cdc14a, Cdc42ep4, Cdc50b, Cdin1, Cdkn2b, Ceacam2, Cfap100, Cfap300, Cflar, Cgas, Chat, Chodl, Chrna3, Cimap3, Cnfn, Cnmd, Cnn3, Cntnap3, Coch, Col14a1, Col17a1,
Col1a1, Col1a2, Col8a1, Copz2, Cort, Cp, Crabp1, Csf1, Csf2rb2, Csf3r, Ctbs, Cxcl3, Cxcr1, Cxcr2, Cybrd1, Cyp11a1, Cyp1b1, Dact2, Dclk3, Ddc, Ddit4l, Ddo, Defa31, Dennd2d, Depp1,
Dgat2, Dgkh, Dgkk, Dhrs3, Dio3os, Disp1, Dlc1, Dlec1, Dlx5, Dlx6, Dmgdh, Dmrta1, Dnai1, Dnajb4, Dock11, Drc7, Drd1, Drd2, Drd3, Dtnbp1, Ebf2, Ece2, Ecel1, Eci3, Ecrg4,
Eef1a1, Efemp1, Egflam, Elf1, Elk3, Emilin1, Emx2os, Enthd1, Epcam, Ephx1, Ephx2, Eps8, Erbb2, Ermap, Etnppl, Evc2, Evi2, Exoc3l2, Eya1, Eya2, F2rl1, F3, Fabp6, Fads2, Fam114a1,
Fam20a, Fas, Fat1, Fat2, Fbln5, Fcgr2b, Fcgrt, Fev, Fezf1, Ffar2, Fgf2, Fhdc1, Fmo2, Fmod, Fn1, Fnbp1l, Fndc3b, Foxb1, Foxo1, Fut10, Fzd7, Gbx2, Gem, Gfra1, Gins3,
Gli2, Glp1r, Glud1, Gmnn, Gmpr, Gna12, Gnal, Gng12, Gng5, Gng7, Gnrh1, Golt1a, Gpc5, Gpr137b, Gpr139, Gpr143, Gpr149, Gpr6, Gpr75, Gpr88, Gprc5c, Gpt2, Gpx3, Grhl3, Grm4,
Gstm2, Gstm7, Guca1a, Haao, Hand1, Hand2, Hap1, Hcar2, Hebp1, Hey2, Heyl, Hhex, Hif1a, Hk3, Hkdc1, Hmox1, Hoxa10, Hoxa11, Hoxc10, Hp, Hpca, Hrh3, Hspb6, Htr1b, Htr1d,
Htr2c, Hvcn1, Idnk, Igf2bp2, Igfbpl1, Igsf1, Igsf5, Il13ra1, Il17ra, Il18rap, Il1r1, Il1r2, Il2rg, Il33, Inhbb, Insrr, Irag1, Irx1, Irx3, Irx6, Isl1, Ism2, Itgb1, Itgb4, Itgb5,
Itgb7, Itih2, Itk, Itm2c, Jaml, Kcnip2, Kcnj1, Kcnj15, Kcnn3, Kctd11, Kctd4, Kl, Klf5, Klhl13, Kprp, Kremen1, Krt14, Lamc1, Lamc2, Lamp5, Lap3, Lats2, Leprot, Lhfpl1, Lhx8,
Lilra5, Limk2, Lingo3, Litaf, Lix1, Lmod1, Lpl, Lrat, Lrmda, Lrp10, Lrrc10b, Lrrc3, Lrrc43, Ltbp2, Ltf, Ly75, Lypd1, Malrd1, Maml2, Manf, Maob, Map3k14, Map3k5, Map7d3, Mapk4,
Marchf3, Mat1a, Mdfi, Mei4, Meis2, Mfap4, Mfsd2b, Mgam, Mgp, Mgst1, Mia2, Mid1, Mlc1, Mme, Mmp14, Mmp2, Mmp25, Mmp9, Mn1, Mob3b, Mpzl3, Mr1, Mrc2, Mro, Msn,
Msrb1, Myb, Mybph, Myd88, Myh11, Myl9, Myo3a, Myoz1, Ncf2, Nek6, Nexn, Nfatc1, Nfatc2, Nfe2, Nhlh1, Nhsl1, Niban1, Nid1, Ninl, Nkain4, Nkg7, Nkx2-1, Nmi, Npc2, Npl,
Nppb, Nqo1, Nr1i3, Nrp2, Ntn1, Ntrk1, Ntsr2, Nucb2, Nudt17, Obscn, Ogn, Olah, Onecut2, Opn4, Osbpl11, Osgin1, Otof, Oxtr, P4ha1, Pabpc1l, Palld, Pard3, Pask, Pawr, Pbx3,
Pbxip1, Pcare, Pcdhga10, Pcdhga11, Pcdhga12, Pcdhgb6, Pcp4, Pcp4l1, Pdcd1lg2, Pde3a, Pde7b, Pde8b, Pde9a, Pdgfrl, Pdlim3, Pdlim5, Pdpn, Pdyn, Penk, Pgf, Phex, Phf21b, Phka1, Phkg1, Pik3ip1,
Pinlyp, Plbd1, Plekho2, Plin4, Pltp, Pmepa1, Pnldc1, Pnmt, Podnl1, Pon2, Pon3, Pou3f4, Pou4f1, Ppp1r1a, Ppp1r1b, Prdx4, Prkag3, Prkch, Prlr, Prok2, Prrg4, Ptpn5, Ptpn7, Pygl, Rab27a,
Rab34, Rapsn, Rarres2, Rasd2, Rasl12, Rbpms, Rcn1, Rdh10, Renbp, Rerg, Resp18, Retn, Rfx2, Rfx4, Rgs14, Rgs20, Rgs22, Rgs8, Rgs9, Rhoc, Rhpn2, Ric8b, Rin2, Rnd2, Rnf212,
Rorc, Rps27, Rspo4, Rxfp2, Rxrg, Sag, Sall2, Sbsn, Scara3, Sdc2, Sdc4, Sdr42e1, Sds, Selenbp1, Sell, Serpina5, Serpind1, Serpini2, Sfrp4, Sft2d2, Sh3bp2, Sh3rf2, She, Shisa2, Shisa3,
Shisal2b, Siglecl2, Sir2l1, Six3, Six6, Slc14a1, Slc1a4, Slc1a5, Slc22a6, Slc25a30, Slc35d3, Slc37a2, Slc43a3, Slc44a3, Slc7a7, Slc9a7, Slx4ip, Smim11, Smoc2, Smox, Snap23, Sncaip, Socs3, Sorbs1, Sox9,
Sparc, Spata13, Spef1, Spmip7, Spocd1, Spon1, Sptlc3, Srgap1, Ssc5d, St6galnac2, Stac, Steap4, Stk26, Stk32a, Stom, Ston2, Strip2, Strit1, Sult1b1, Susd2, Sv2c, Sync, Syndig1l, Sytl4, Sytl5,
Tac1, Tagln, Tapbpl, Tbc1d10c, Tbc1d16, Tbl1x, Tdrd12, Tert, Tex15, Tgfbr2, Tgfbr3, Th, Thbs4, Thra, Timp1, Timp3, Timp4, Tlr4, Tlr5, Tmbim1, Tmco4, Tmem100, Tmem158, Tmem164, Tmem176a,
Tmem200b, Tmem220, Tmem255a, Tmem45a, Tmem91, Tmprss3, Tmprss6, Tmtc1, Tnfaip2, Tnfrsf10b, Tnfrsf1a, Tnfrsf8, Tnfsf13, Tnfsf14, Tnk1, Tpd52l1, Traf3ip2, Trim16, Trim21, Trim61, Trip6, Trps1, Ttc22, Tubb2a, Tubb2b,
Txnrd1, Upk1b, Utrn, Vamp5, Vax1, Vcam1, Vim, Vnn1, Wdr49, Wdr93, Wfikkn2, Wfs1, Wnt6, Wt1, Wwtr1, Yap1, Ypel1, Zc3h12c, Zc3hav1, Zfhx3, Zfp36l1, Zmynd10

Study: GSE129473
